Gene list: Genes Up-Regulated In Influence Of Hdac4 Reduction On Expression In 9 Wk R6/2 HD Mice GSE38218
Species: Homo sapiens
Database: Enrichr library HDSigDB Human 2021
Study: GSE38218
Set type: gene signatures collected for Huntington's disease research
Resource: https://www.hdinhd.org/

Genes (404):
AAMP, ABCF1, ABCF2, ABCF2-H2BK1, ABHD16A, ACTL6B, ADAT3, ADGRF4, AGPAT1, AGTPBP1, AK1, AMIGO1, ANAPC5, ANKZF1, ANP32A, ANP32CP, ANP32D, AP1G1, AP2A1, AP2M1, AP3M2, AP5S1, APH1A, APLP1, ARF5,
ARHGAP27, ARHGEF17, ARHGEF4, ARL2, ASCL2, ASPHD1, ASPHD2, ASPNAT, ATP6V0A1, ATP6V1G2, ATRIP, ATXN1L, B4GALT2, BAALC, BABAM2, BAZ1B, BCKDHA, BCR, BET1L, BOK, C1QBP, C1QTNF4, CA7, CACNB1, CACNG3,
CADM3, CAPNS1, CAPNS2, CASP7, CAVIN2, CCDC71, CCKBR, CCNE1, CCR9, CD2BP2, CDC26, CDK2AP2, CDK5, CENPB, CFL1, CHCHD10, CHP1, CHPF2, CLRN3, CLSTN1, CMAHP, CMTM5, CNPY3, CNTFR, CORO1B,
COTL1, COX6A2, COX7A2L, CPE, CPLX1, CPXM2, CRB3, CRTAC1, CRYL1, CSNK1D, CTNNB1, CTSF, CTTN, CTU2, CTXN1, CYB5B, CYP2D6, CYP2D7, CYP39A1, DAD1, DAP, DCTN1, DCXR, DHRS7B, DIRAS1,
DNAJC16, DNAJC8, DNM1, DNPH1, DOHH, DRG1, EDEM2, EIF2B2, EIF3B, EIF5A, EIF5AL1, EIF6, ELL, ELP3, EMD, ENPP5, EPB41L1, EPDR1, ERGIC1, EXOSC4, FAM187B, FBXO22, FETUB, FEZ2, FGFR3,
FGFR4, FKBP1A, FKBP1C, FRZB, G6PC3, GAS5, GAS7, GGCX, GJA1, GLA, GLYCTK, GNA15, GNAQ, GNAT1, GNL1, GORASP2, GOT2, GPCPD1, GTPBP1, H1-0, HABP4, HADH, HCCS, HDAC11, HDHD5,
HINT2, HIP1R, HMGB3, HPCA, HSPA9, IKZF2, ING4, IVD, KCNH3, KCTD13, KIAA1614, KLC1, KLHDC3, KLHDC4, KLHDC9, KLHL21, LAGE3, LARP6, LEMD1, LIAS, LSM10, MATK, MATN4, MBP, MCHR1,
MCOLN1, MED22, MGST3, MIDEAS, MIER2, MIF, MIGA2, MPL, MRPS16, MTA3, MVK, MYDGF, MZT2A, MZT2B, NAA11, NAPA, NARF, NCKIPSD, NEU2, NGDN, NHSL1, NKAIN1, NOL9, NR1D1, NR1D2,
NRARP, NSMCE1, NSMF, NT5DC3, NUP54, NUP62, NXPH2, OAZ1, OAZ2, OGFOD2, OPA3, OTUB1, OTULIN, PABIR3, PAM, PDHA1, PDHA2, PDK1, PEAK1, PET100, PEX11B, PEX16, PEX6, PFKP, PGAM2,
PGLS, PHF6, PHPT1, PIPOX, PJA1, PKM, PKMYT1, PLEKHA2, PLK2, PLK5, PLPP2, PNKD, PODXL2, POLR3D, PPFIBP1, PPIF, PPP1R16A, PPP2R1A, PQBP1, PRDM11, PREPL, PRKAR1B, PRKCI, PRM1, PRPF19,
PSAP, PSMD11, PSMD13, PTDSS1, PTDSS2, PTGES2, PTK7, PTMS, PVR, PYCR2, RAB7A, RAC1, RAD9A, RALY, RAMP1, RBFOX3, RBM24, RELL2, RHOV, RIPOR2, RITA1, RNF187, RNF40, RORA, RPRML,
RPS16, RPUSD1, RRAGD, RRP1, RTF2, S100A16, SAMM50, SCAMP4, SCAMP5, SCAND1, SCCPDH, SEC16B, SEL1L, SEPHS1, SHC2, SHISA5, SHMT1, SIRT5, SLC20A2, SLC25A19, SLC25A38, SLC27A3, SLC29A1, SLC35A2, SLC35B2,
SLC3A2, SLC4A3, SLCO2A1, SMIM7, SNCB, SNRPD3, SOCS5, SPATS1, SPRYD4, SPSB3, SPTLC2, SQSTM1, SRM, SRPX2, SSX2IP, ST3GAL1, ST3GAL3, ST3GAL5, STARD8, STK32C, STX18, STX1B, SUDS3, SULT4A1, SYCP3,
SYDE2, TBL2, TCF25, TDG, THOC3, THYN1, TIMM17B, TIMM44, TMED1, TMEM132C, TMEM132D, TMEM14B, TMEM14C, TMEM14DP, TMEM14EP, TMEM192, TMEM223, TMEM238, TMEM74B, TNFRSF19, TOMM6, TPGS1, TRAPPC6A, TREX1, TRIM28,
TRIM37, TRMT1L, TSLIG3C, TSPAN7, TSPAN9, TSPYL1, TSPYL6, TTL, TTLL6, TUBB, TUFT1, TXN2, TXNL4A, TXNRD3, TYSND1, UBE2G2, UBL4A, UBXN7, UQCRC1, URM1, USF2, USP22, UTP15, VAMP1, VAMP2,
VANGL2, VASH1, VPS11, VPS72, VSX2, VTI1B, WARS1, WDR5, WDR5B, WRAP53, WSB2, XTBD1, YBEY, YIF1A, YIF1B, YPEL5, YTHDF1, YWHAG, ZBTB45, ZCCHC17, ZDHHC21, ZDHHC8, ZFP64, ZKSCAN3, ZKSCAN4,
ZNF334, ZNF575, ZNF706, ZNF710
